SA-85290
Homo sapiens, Harmonizome dataset LINCS L1000 CMAP Chemical Perturbation Consensus Signatures

Set type: small molecule perturbation
Association: gene-small molecule associations by differential expression of gene following small molecule perturbation
Measurement: gene expression by L1000 assay

Increased expression (1):
- RPS4Y1 (ribosomal protein S4 Y-linked 1)
